Organism: Homo sapiens
Source: Harmonizome dataset CMAP Signatures of Differentially Expressed Genes for Small Molecules
Set type: small molecule perturbation
Association: gene-small molecule associations by differential expression of gene following small molecule perturbation
Measurement: gene expression by microarray

Increased expression (99):
- ARHGEF15 (Rho guanine nucleotide exchange factor 15)
- ZFP36L1 (ZFP36 like 1 zinc finger CCCH-type)
- KLHL22 (kelch like family member 22)
- BCL2L10 (BCL2 like 10)
- JRK (Jrk helix-turn-helix protein)
- GRWD1 (glutamate rich WD repeat containing 1)
- ZNF219 (zinc finger protein 219)
- BICDL1 (BICD family like cargo adaptor 1)
- CAMKMT (calmodulin-lysine N-methyltransferase)
- BRF1 (BRF1 general transcription factor IIIB subunit)
- NPPB (natriuretic peptide B)
- COL2A1 (collagen type II alpha 1 chain)
- AK5 (adenylate kinase 5)
- WSB1 (WD repeat and SOCS box containing 1)
- TFEB (transcription factor EB)
- ADD2 (adducin 2)
- KLF4 (KLF transcription factor 4)
- ABCG1 (ATP binding cassette subfamily G member 1)
- SLCO1B1 (solute carrier organic anion transporter family member 1B1)
- ATP10A (ATPase phospholipid transporting 10A (putative))
- MINK1 (misshapen like kinase 1)
- RTL10 (retrotransposon Gag like 10)
- TLN2 (talin 2)
- RUNX1 (RUNX family transcription factor 1)
- TUT4 (terminal uridylyl transferase 4)
- CTSS (cathepsin S)
- NUP54 (nucleoporin 54)
- TBX6 (T-box transcription factor 6)
- CDC14A (cell division cycle 14A)
- TFAP2C (transcription factor AP-2 gamma)
- MTCL2 (microtubule crosslinking factor 2)
- C1QTNF3 (C1q and TNF related 3)
- ZNF710 (zinc finger protein 710)
- L3MBTL1 (L3MBTL histone methyl-lysine binding protein 1)
- IL12A (interleukin 12A)
- ATN1 (atrophin 1)
- PATZ1 (POZ/BTB and AT hook containing zinc finger 1)
- CHN2 (chimerin 2)
- CREB5 (cAMP responsive element binding protein 5)
- PHF20 (PHD finger protein 20)
- MLLT10 (MLLT10 histone lysine methyltransferase DOT1L cofactor)
- WDR59 (WD repeat domain 59)
- NR2E3 (nuclear receptor subfamily 2 group E member 3)
- GUSBP3 (GUSB pseudogene 3)
- SVEP1 (sushi, von Willebrand factor type A, EGF and pentraxin domain containing 1)
- SMARCA4 (SWI/SNF related BAF chromatin remodeling complex subunit ATPase 4)
- NCALD (neurocalcin delta)
- RBFOX1 (RNA binding fox-1 homolog 1)
- ARHGAP28 (Rho GTPase activating protein 28)
- NPR2 (natriuretic peptide receptor 2)
- VEGFA (vascular endothelial growth factor A)
- KCNS1 (potassium voltage-gated channel modifier subfamily S member 1)
- C2orf72 (chromosome 2 open reading frame 72)
- LMNA (lamin A/C)
- CSPG4 (chondroitin sulfate proteoglycan 4)
- PDGFRA (platelet derived growth factor receptor alpha)
- ATP6V0A2 (ATPase H+ transporting V0 subunit a2)
- WFDC2 (WAP four-disulfide core domain 2)
- VCL (vinculin)
- POMT2 (protein O-mannosyltransferase 2)
- H2AC15 (H2A clustered histone 15)
- RXRB (retinoid X receptor beta)
- MEGF6 (multiple EGF like domains 6)
- PGP (phosphoglycolate phosphatase)
- FUBP1 (far upstream element binding protein 1)
- FLJ11710
- SERPINA1 (serpin family A member 1)
- APBB1 (amyloid beta precursor protein binding family B member 1)
- PASK (PAS domain containing serine/threonine kinase)
- CHI3L1 (chitinase 3 like 1)
- WDR62 (WD repeat domain 62)
- CBX2 (chromobox 2)
- TAF1C (TATA-box binding protein associated factor, RNA polymerase I subunit C)
- SAYSD1 (SAYSVFN motif domain containing 1)
- RGS5 (regulator of G protein signaling 5)
- FBXW7 (F-box and WD repeat domain containing 7)
- LGALS8 (galectin 8)
- CRISP2 (cysteine rich secretory protein 2)
- REPS1 (RALBP1 associated Eps domain containing 1)
- LRRN2 (leucine rich repeat neuronal 2)
- CREM (cAMP responsive element modulator)
- IZUMO4 (IZUMO family member 4)
- CAPN9 (calpain 9)
- POFUT1 (protein O-fucosyltransferase 1)
- ZFP64 (ZFP64 zinc finger protein)
- PDS5A (PDS5 cohesin associated factor A)
- GREM1 (gremlin 1, DAN family BMP antagonist)
- CCDC85B (coiled-coil domain containing 85B)
- ICOSLG (inducible T cell costimulator ligand)
- HOXC5 (homeobox C5)
- CCDC40 (coiled-coil domain 40 molecular ruler complex subunit)
- NUDC (nuclear distribution C, dynein complex regulator)
- ARHGEF2 (Rho/Rac guanine nucleotide exchange factor 2)
- NFIB (nuclear factor I B)
- LRRK1 (leucine rich repeat kinase 1)
- SNTB1 (syntrophin beta 1)
- RABGAP1L (RAB GTPase activating protein 1 like)
- ADAM2 (ADAM metallopeptidase domain 2)
- MYRF (myelin regulatory factor)

Decreased expression (96):
GAL3ST4, CST1, FZD10, INCENP, LINC00472, PADI1, POLH, SCGB2A2, CDADC1, DNAJA4, SCN1B, ZNF415, MUC7, A1CF, KCNJ2, TUBA3C, VGLL3, SND1-IT1, CPZ, TSC22D4, ACSL5, RPGRIP1L, DBNDD1, RNF126P1, CNN1,
KIFC3, IL17RB, MAGI1, DENND2D, ELAVL3, ZNF343, HROB, H4C1, ARID3A, NEUROD4, KCNA6, MINDY1, C1orf56, ZNF214, GSTCD, ARL15, B3GALT4, ITGB2, ZDHHC11, ZNF286A, SAMD9, C22orf46P, FGF23, NDE1, MBL1P,
GNL3LP1, AKAP5, LOC257152, INF2, MDM4, SGK2, ARHGEF17, DAGLA, NPY6RP, RAB3IL1, MNMIP1, HAMP, POLL, CD68, SULT1B1, ZNF702P, FBXO2, CSF1R, MN1, OR1G1, OSMR, ZNF747, SLC5A5, PLAC8, KCNN1,
SMR3A, CEL, IFNA14, ZNF254, KHDRBS2, FAM184A, NAG18, CIDEB, H1-6, KLHL25, RNASEL, MBTPS2, CXCR2, GJA8, POLR1F, SLC6A20, PCBP4, CNNM4, LYRM9, TIAM2, TNFRSF8

Gene set: vancomycin-4598
